# CRCGN012_HEPG2_24H:A14

Organism: Homo sapiens
Source: Harmonizome dataset Carcinogenome Chemical Perturbation Carcinogenicity Signatures
Set type: small molecule perturbation
Association: gene-small molecule perturbation associations by differential expression of gene following small molecule perturbation
Measurement: gene expression by L1000 assay

3-chloro-p-toluidine 20.2 um perturbation at 24 h in HEPG2 (Carcinogenome)

Increased expression (21):
ABCC5 PRR15L NUDT9 CHN1 GSTZ1 ATP11B MAPKAPK5 ABHD4 KLHL21 DYRK3 SCRN1 LOC122526780 CIAO3 EVL AGL PPP2R5E SMARCD2 ABHD6 CHAC1 RPP38 NUCB2

Decreased expression (24):
LDHD, IARS2, TARBP1, FASTKD5, CCDC86, PLK1, YTHDF1, MAP7, ST6GALNAC2, OXA1L, ZNF586, MAPK13, FGFR4, EIF5, EGF, DDIT4, SLC35F2, CPNE3, ZMIZ1, SLC7A5, RAI14, SCN2A, DERA, KRT31
